Set: MFAP4
Species: Homo sapiens
Database: Harmonizome dataset LINCS L1000 CMAP CRISPR Knockout Consensus Signatures
Description: microfibrillar-associated protein 4. This gene encodes a protein with similarity to a bovine microfibril-associated protein. The protein has binding specificities for both collagen and carbohydrate. It is thought to be an extracellular matrix protein which is involved in cell adhesion or intercellular interactions. The gene is located within the Smith-Magenis syndrome region. Two transcript variants encoding different isoforms have been found for this gene. [provided by RefSeq, Nov 2010] (NCBI Entrez Gene Database, 4239)
Link: https://ncbi.nlm.nih.gov/gene/4239
Set type: gene perturbation
Association: gene-gene associations by differential expression of gene A following perturbation of gene B
Measurement: gene expression by L1000 assay

Increased expression (249):
CXCL13, SRC, CXCL10, CXCL9, PLAAT3, FIS1, XIC, GNAS, CCL19, SERPING1, STK26, SLC20A1, MICAL2, TIMP1, IGFBP1, CHEK2, ANO1, KRT18, H2BC12, MBL2, AXL, CXCL11, HSPA1A, MMP1, MIR22HG,
TGM2, XPO7, RGS5, TAP1, STC2, ASS1, COMP, DDX21, SLC38A1, SMC1A, CHIC2, LY6E, MX1, WARS1, MAGEA3, TGFB3, CTSZ, SMAD7, CD40, GLA, BICC1, SLCO4A1, NNMT, ISG15, COCH,
KRT14, TM4SF4, POU2AF1, IDO1, SIK1, AMIGO2, STAT1, PDHX, TPM1, HSPB8, TNS3, CDA, COL4A6, FHL2, JMJD6, TGFBI, G0S2, RFTN1, GPX3, GNA11, ADO, HMGN3, ZBTB18, GAS6, SKIC2,
KCTD5, PXDN, AIM2, IFI27, PLXND1, FN1, SPINK1, MMP9, USP9X, TNFRSF10B, TENT4A, GSPT2, PDE10A, ANKRD11, TRIO, FAM193A, ZFAND5, S100A10, PKD1P1, KRT17, PLXNB2, AMOTL2, COL16A1, PRDX1, MPRIP,
SYNE3, CUX1, GATA6, RBM26, VPREB3, CDC20, GBP1, PXDC1, EIF5B, ENTPD4, SERPINA1, SLC38A4, CEBPB, FBN2, SOX11, MAGEA4, RSAD2, COL4A3, MAGEA1, YBX3, HMOX1, MET, ODC1, ADGRG6, MOK,
DUSP5, CCNB1, PARP12, CRISPLD2, CYP27B1, HNRNPD, EFHD1, LRRC15, MN1, MAEA, S100A4, FNDC3B, PFDN2, ISCU, FAM13A, ALDH2, DSP, CTPS1, CAPN2, SENP6, GRB14, AK1, EPB41L3, YTHDC1, MAGEA12,
ANXA10, FOXF2, MTCL1, TNIP1, PLXNA1, IGF2R, GAPDH, WWC3, PDE4DIP, PPFIA1, ENAH, PALLD, SETBP1, TNS1, SNAI2, HLA-DQA1, DDX3X, CHD4, BMP2, PRRC2C, CD8A, NOTCH2NLA, RAP2A, GADD45A, SMTN,
MAP7, RYR1, PNISR, LAMB3, CTSK, NCOR2, KHNYN, NCOA3, YBX1, TXLNA, IGHMBP2, CYP1B1, COL4A1, TPP2, COL4A2, C3, LAMC2, TFF2, SLC2A1, KLRK1, ZNF638, LDHA, PTGDS, PLA1A, CARD10,
HNRNPH3, VCL, UGT2B4, UAP1, PRKCZ, GBP2, HSPH1, TRRAP, DVL1, POLR2B, TSPAN4, NPC1, CXCR4, DNAJA1, BBX, TRAF3, DUSP7, RRAD, STAT6, PNN, CUL1, FBLN2, PLEK2, PLEKHA5, USP47,
CYP26B1, LAMB1, SLC22A3, SRRT, SYCP2, EPS8L2, AGRN, KLC1, AKR1C2, PTER, DHX15, LRPAP1, TES, HSD17B2, TACC3, NAA16, NPIPA1, SOHLH2, UBR4, HOXC6, FLII, KRT8, PTP4A3, RBM25

Decreased expression (250):
HS2ST1, LCN2, RPS4Y1, H2AC25, ARID4A, PTPRN2, SNAP25, SCNN1A, MEN1, S100A9, FCGBP, SYT1, HOPX, CSTA, CNTN1, GYPC, AQP3, CLEC2B, DDX11, TCTA, ALCAM, S100A8, ERLIN2, CDC42, SLC15A2,
GUCY2C, PI3, RGS10, CADM1, KLK8, MT1E, MAL, GPM6A, CLDN3, PCSK1, METRN, TYRP1, SPARC, ZNF652, MT1F, GJA1, MT1H, COG7, SCG5, MT1HL1, NQO1, MUC4, PCSK1N, CXADR, VSNL1,
NDP, SORD, CLDN10, MT1G, TCIM, DHRS3, BCL2A1, S100A7, CALB1, CNR1, MT1X, GAP43, RNF167, CPVL, PTPRZ1, IGFBP5, LORICRIN, TACSTD2, CXCL12, S100P, TREM1, GNS, CEP15, TMED3, TSPAN12,
LRRN3, FXYD3, DNAJC12, ATP1A1, MFNG, FGF13, DLK1, DIRAS3, B3GNT1, PLCB1, CFI, NME4, DDR2, NEDD9, PITPNC1, RNASE2, KDM5D, SYBU, HLA-F-AS1, RAB25, HBB, NRN1, LRRC17, MDFIC, CD320,
PLTP, TRMT2B, LPAR6, LYVE1, HAL, RAD23B, ASRGL1, SPINK5, CRYM, CARHSP1, DPYD, IMPDH2, CEMIP, PCYOX1L, RPS6KA2, DAXX, CAMK2N1, ARHGEF3, CDCA4, CRIP2, CANX, RHOB, RAC2, AKR7A2, CCNG1,
UQCRC2, HSDL2, MSMO1, ACOX2, SH3YL1, LY96, MAGT1, DHCR24, GPM6B, ARHGAP15, SLPI, RNASET2, ABHD11, PRUNE2, CLDN8, SKIC8, ENPP4, MUC16, LRIG1, RUBCNL, ENO2, S100B, BEX1, HSD11B2, TSPAN1,
NREP, S1PR1, SPARCL1, PEX2, ATP5PD, RNASE6, MRS2, HAUS4, TPM4, ASH2L, STMN2, NRCAM, SLC4A4, NCALD, ERP29, MAP2K6, DPH5, PSAT1, ALOX5AP, GATM, HMGCR, MECOM, TCEAL1, WFDC2, ID4,
ARRB2, TNFSF10, TSNAX, SAT1, TFF3, RPL36, SPON1, DLST, AK4, TUBA1A, IL10RB, PLPBP, KRT1, GPSM3, HEY1, MARCKS, KRT2, PLA2G2A, GTPBP8, FGFR1, SOSTDC1, ADH5, DLD, CPE, HOXB6,
MAP2K5, BNIP3L, RELN, DDHD2, NDUFA7, SLC44A4, NDRG1, ZNF277, IFT46, EAF2, NDUFB5, TMEM230, CTSG, SELENOF, NIPSNAP1, SV2A, FGGY, GPER1, KHDRBS3, TSPAN6, EFNA3, TSPAN7, NEBL, BSPRY, GASK1B,
MT2A, GATC, RPS5, SRPX2, ANKRD13C-DT, RRS1, GGH, GRB7, EVI2A, LAPTM5, FZD6, ADPRM, LYRM4, SLC35A5, NMRK1, KLK7, TUBB2A, PRKCQ, IGBP1, CETN2, LSM2, GNG7, SSBP2, CTNNA2, SEMA3A
